Organism: Homo sapiens
Source: Harmonizome dataset Tahoe Therapeutics Tahoe 100M Perturbation Atlas
Set type: drug perturbation
Association: gene-drug perturbation associations by differential expression of gene following drug perturbation
Measurement: gene expression by RNA-seq

Increased expression (100):
- VIM (vimentin)
- COL11A1 (collagen type XI alpha 1 chain)
- UACA (uveal autoantigen with coiled-coil domains and ankyrin repeats)
- HSP90AA1 (heat shock protein 90 alpha family class A member 1)
- HSP90B1 (heat shock protein 90 beta family member 1)
- TMSB10 (thymosin beta 10)
- HSP90AB1 (heat shock protein 90 alpha family class B member 1)
- RPS12 (ribosomal protein S12)
- RPS6 (ribosomal protein S6)
- RPL23 (ribosomal protein L23)
- RPS8 (ribosomal protein S8)
- MYH9 (myosin heavy chain 9)
- ENO1 (enolase 1)
- RPS16 (ribosomal protein S16)
- TPT1 (tumor protein, translationally-controlled 1)
- COL5A2 (collagen type V alpha 2 chain)
- RPS3 (ribosomal protein S3)
- HNRNPA1 (heterogeneous nuclear ribonucleoprotein A1)
- RPS19 (ribosomal protein S19)
- TMSB4X (thymosin beta 4 X-linked)
- RPL37A (ribosomal protein L37a)
- RPLP1 (ribosomal protein lateral stalk subunit P1)
- RPL31 (ribosomal protein L31)
- NAP1L1 (nucleosome assembly protein 1 like 1)
- SRRM2 (serine/arginine repetitive matrix 2)
- BNIP3 (BCL2 interacting protein 3)
- RPLP2 (ribosomal protein lateral stalk subunit P2)
- ASPH (aspartate beta-hydroxylase)
- CALR (calreticulin)
- RPL12 (ribosomal protein L12)
- EEF2 (eukaryotic translation elongation factor 2)
- CENPF (centromere protein F)
- LAMC1 (laminin subunit gamma 1)
- RACK1 (receptor for activated C kinase 1)
- STMN1 (stathmin 1)
- ACTG1 (actin gamma 1)
- RPS2 (ribosomal protein S2)
- RPL11 (ribosomal protein L11)
- RPL4 (ribosomal protein L4)
- RPS5 (ribosomal protein S5)
- RPS17 (ribosomal protein S17)
- RPL3 (ribosomal protein L3)
- RPS27 (ribosomal protein S27)
- PTMA (prothymosin alpha)
- HSPD1 (heat shock protein family D (Hsp60) member 1)
- CKAP2 (cytoskeleton associated protein 2)
- NACA (nascent polypeptide associated complex subunit alpha)
- RPL37 (ribosomal protein L37)
- EIF1 (eukaryotic translation initiation factor 1)
- SEMA3C (semaphorin 3C)
- ARL6IP1 (ARL6 interacting reticulophagy regulator 1)
- AGAP1 (ArfGAP with GTPase domain, ankyrin repeat and PH domain 1)
- MACF1 (microtubule actin crosslinking factor 1)
- PRKDC (protein kinase, DNA-activated, catalytic subunit)
- CANX (calnexin)
- ITPR2 (inositol 1,4,5-trisphosphate receptor type 2)
- RPS4X (ribosomal protein S4 X-linked)
- RPL9 (ribosomal protein L9)
- AKAP12 (A-kinase anchoring protein 12)
- RPL7 (ribosomal protein L7)
- RNF213 (ring finger protein 213)
- RPL18 (ribosomal protein L18)
- RPL7A (ribosomal protein L7a)
- PCDH9 (protocadherin 9)
- VCL (vinculin)
- SET (SET nuclear proto-oncogene)
- RAI1 (retinoic acid induced 1)
- AHNAK (AHNAK nucleoprotein)
- NPM1 (nucleophosmin 1)
- FN1 (fibronectin 1)
- GPX4 (glutathione peroxidase 4)
- SNX6 (sorting nexin 6)
- RPLP0 (ribosomal protein lateral stalk subunit P0)
- NDRG1 (N-myc downstream regulated 1)
- MKI67 (marker of proliferation Ki-67)
- LOC102724023 (glutamine amidotransferase class 1 domain containing 3B)
- CD55 (CD55 molecule (Cromer blood group))
- EEF1G (eukaryotic translation elongation factor 1 gamma)
- RAD21 (RAD21 cohesin complex component)
- EIF4G3 (eukaryotic translation initiation factor 4 gamma 3)
- MCL1 (MCL1 apoptosis regulator, BCL2 family member)
- YWHAE (tyrosine 3-monooxygenase/tryptophan 5-monooxygenase activation protein epsilon)
- MYL6 (myosin light chain 6)
- DOCK5 (dedicator of cytokinesis 5)
- HMGA2 (high mobility group AT-hook 2)
- DOCK1 (dedicator of cytokinesis 1)
- EGFR (epidermal growth factor receptor)
- RPS24 (ribosomal protein S24)
- FTL (ferritin light chain)
- PSMA7 (proteasome 20S subunit alpha 7)
- RPL17-C18orf32 (RPL17-C18orf32 readthrough)
- RPL30 (ribosomal protein L30)
- HYOU1 (hypoxia up-regulated 1)
- RBMS3 (RNA binding motif single stranded interacting protein 3)
- GAPDH (glyceraldehyde-3-phosphate dehydrogenase)
- LMO7 (LIM domain 7)
- PPP1R15A (protein phosphatase 1 regulatory subunit 15A)
- PGK1 (phosphoglycerate kinase 1)
- ATRX (ATRX chromatin remodeler)
- RPL36A (ribosomal protein L36a)

Decreased expression (100):
- IMMP2L (inner mitochondrial membrane peptidase subunit 2)
- CDH10 (cadherin 10)
- ZNF292 (zinc finger protein 292)
- ZFAND3 (zinc finger AN1-type containing 3)
- HDAC9 (histone deacetylase 9)
- TSC22D2 (TSC22 domain family member 2)
- TRPS1 (transcriptional repressor GATA binding 1)
- PGAP1 (post-GPI attachment to proteins inositol deacylase 1)
- PHIP (PHIP subunit of CUL4-Ring ligase complex)
- BACH2 (BACH transcriptional regulator 2)
- ROBO1 (roundabout guidance receptor 1)
- SAMD4A (sterile alpha motif domain containing 4A)
- SPAG9 (sperm associated antigen 9)
- SRP54 (signal recognition particle 54)
- CDH6 (cadherin 6)
- STRN3 (striatin 3)
- PLPP1 (phospholipid phosphatase 1)
- ERBB4 (erb-b2 receptor tyrosine kinase 4)
- KMT2C (lysine methyltransferase 2C)
- CHD1 (chromodomain helicase DNA binding protein 1)
- BMPR1A (bone morphogenetic protein receptor type 1A)
- RAPGEF2 (Rap guanine nucleotide exchange factor 2)
- TTC28 (tetratricopeptide repeat domain 28)
- CDC73 (cell division cycle 73)
- HS3ST5 (heparan sulfate-glucosamine 3-sulfotransferase 5)
- RERE (arginine-glutamic acid dipeptide repeats)
- CTNNA3 (catenin alpha 3)
- NTM (neurotrimin)
- YES1 (YES proto-oncogene 1, Src family tyrosine kinase)
- GALNTL6 (polypeptide N-acetylgalactosaminyltransferase like 6)
- KMT2E (lysine methyltransferase 2E (inactive))
- TOX (thymocyte selection associated high mobility group box)
- SEMA3D (semaphorin 3D)
- ZEB2 (zinc finger E-box binding homeobox 2)
- ADGRL2 (adhesion G protein-coupled receptor L2)
- ANKRD33B (ankyrin repeat domain 33B)
- RALGAPA1 (Ral GTPase activating protein catalytic subunit alpha 1)
- ENAH (ENAH actin regulator)
- GLS2 (glutaminase 2)
- PRR16 (proline rich 16)
- PHF21A (PHD finger protein 21A)
- FAM171B (family with sequence similarity 171 member B)
- FNDC3A (fibronectin type III domain containing 3A)
- RASAL2 (RAS protein activator like 2)
- TBL1XR1 (TBL1X/Y related 1)
- FNDC3B (fibronectin type III domain containing 3B)
- PUM2 (pumilio RNA binding family member 2)
- RBM20 (RNA binding motif protein 20)
- SRPK2 (SRSF protein kinase 2)
- PRKD1 (protein kinase D1)
- TMTC2 (transmembrane O-mannosyltransferase targeting cadherins 2)
- SMURF2 (SMAD specific E3 ubiquitin protein ligase 2)
- SHROOM3 (shroom family member 3)
- ZNF217 (zinc finger protein 217)
- GARS1 (glycyl-tRNA synthetase 1)
- GULP1 (GULP PTB domain containing engulfment adaptor 1)
- ADGRL3 (adhesion G protein-coupled receptor L3)
- MRPS6 (mitochondrial ribosomal protein S6)
- DYRK1A (dual specificity tyrosine phosphorylation regulated kinase 1A)
- ZC3HAV1 (zinc finger CCCH-type containing, antiviral 1)
- SMG1 (SMG1 nonsense mediated mRNA decay associated PI3K related kinase)
- USP25 (ubiquitin specific peptidase 25)
- THBS1 (thrombospondin 1)
- NCOR1 (nuclear receptor corepressor 1)
- RCOR1 (REST corepressor 1)
- CDH4 (cadherin 4)
- PRTG (protogenin)
- NCAM2 (neural cell adhesion molecule 2)
- NCOA2 (nuclear receptor coactivator 2)
- CELF2 (CUGBP Elav-like family member 2)
- JMJD1C (jumonji domain containing 1C)
- RFX7 (regulatory factor X7)
- PUM1 (pumilio RNA binding family member 1)
- PTK2 (protein tyrosine kinase 2)
- ACTN4 (actinin alpha 4)
- FOXO3 (forkhead box O3)
- SLC44A5 (solute carrier family 44 member 5)
- RHEB (Ras homolog, mTORC1 binding)
- PEG10 (paternally expressed 10)
- IARS1 (isoleucyl-tRNA synthetase 1)
- GNAS (GNAS complex locus)
- SLC5A3 (solute carrier family 5 member 3)
- MED13L (mediator complex subunit 13L)
- CHD7 (chromodomain helicase DNA binding protein 7)
- IGF2BP3 (insulin like growth factor 2 mRNA binding protein 3)
- LPIN2 (lipin 2)
- CAMTA1 (calmodulin binding transcription activator 1)
- MAP4 (microtubule associated protein 4)
- B4GALT5 (beta-1,4-galactosyltransferase 5)
- TNRC6B (trinucleotide repeat containing adaptor 6B)
- SSH2 (slingshot protein phosphatase 2)
- NFIA (nuclear factor I A)
- SETD5 (SET domain containing 5)
- LATS2 (large tumor suppressor kinase 2)
- BMPR2 (bone morphogenetic protein receptor type 2)
- NHSL1 (NHS like 1)
- WDR43 (WD repeat domain 43)
- FCHSD2 (FCH and double SH3 domains 2)
- PDE3A (phosphodiesterase 3A)
- MTF2 (metal response element binding transcription factor 2)

Set: BAY1125976_NCI-H661
BAY1125976 perturbation in NCI-H661 cell line (Tahoe Therapeutics)
